Gene list: CPSF7
Organism: Homo sapiens
Source: Harmonizome dataset CM4AI KOLF21J CRISPRi Gene Perturbation Atlas
Set type: gene perturbation
Association: gene-gene perturbation associations by differential expression of gene A following perturbation of gene B
Measurement: gene expression by RNA-seq
cleavage and polyadenylation specific factor 7, 59kDa.  (NCBI Entrez Gene Database, 79869)

Increased expression (233):
TMEM191B, SFTPB, PCDH8, TTLL9, COL15A1, HIPK4, NPIPA8, ACOT12, MYO1G, CLEC14A, SLC39A4, KCNRG, SLC23A3, NEURL3, GJB5, GJB1, TKTL2, PAX6, PAX7, OLFM4, OPRL1, GABRA4, RPEL1, HMX3, APOBEC3G,
SMCO1, HIGD1C, C5orf46, SMLR1, GALNT5, TMEM88, PRELID1, GPR17, PMCH, ARSH, RBM38, CHRNB2, SPACA4, TMPRSS6, FAM181B, KCNU1, ABCA4, SERTM1, HIC1, GPA33, TCN1, PIWIL3, TNFRSF14, LTB, GDA,
KLHL31, LIPJ, HBA2, MAP3K6, PDILT, LOX, TMEM119, CATSPER3, C10orf67, PRRT4, RANBP1, STARD6, TLR3, ZNF124, IL5, DMBX1, HAPLN2, GDF6, SYT15, LOC107986837, PTX4, ANKRD22, PCDHB6, TMEM151A, HES7,
GRXCR2, VCX3B, PCDHGB3, TNFSF15, HEATR9, SERPINA10, ADGRE3, GPR75, TMPRSS11F, UPK3A, IL4I1, LURAP1L, SRMS, NDP, CLEC12A, CSAG3, UGT2B4, ANGPTL7, HHATL, GOLGA6A, GOLGA6B, HPX, CPHXL, CPA5, PCDHGA7,
FOXE3, BCO1, THBD, P2RX1, SLC32A1, RTL5, CXCR2, TBXT, HOGA1, DGCR6, ACOD1, CYP2A6, PEAK3, RTBDN, KLF4, CABCOCO1, SIAH3, FBXO40, SLC25A34, SAXO4, RIPK3, GPRC6A, FAM151A, ADAM18, SPMIP9,
GJC2, FCER1G, FAM90A12, TMEM31, NT5C1B, TTC16, TEX12, KLK4, ASTL, TBX1, ARL13A, ZC3H12D, PLA2G12B, SI, SDS, ITGAD, ANXA8, FUT3, USP17L2, RGR, HEMGN, VTCN1, PRND, CELA2B, IL12A,
PLA2G4E, OR3A1, GH1, GH2, MSANTD1, SLX1A, A1CF, TMEM100, HTR4, PSMA8, MLC1, FGF17, NPAS4, DEFB134, DUSP26, PCDHGB2, ENTPD8, CLC, NSG2, ZDHHC11B, TNR, CCDC198, LCNL1, CST1, GAGE10,
A3GALT2, RSPH10B2, ACOX2, ARF1, TNN, ANPEP, HARBI1, SLC22A1, ERGIC2, CPNE3, MUTYH, CNOT3, GLYATL2, BRF2, DNAJC27, RDH14, MEI1, HSD3B7, KIZ, DDT, CDK2AP1, NUP160, GSTM2, SMARCA2, CAVIN1,
DRD3, SLC26A7, RTP1, METTL2A, GTF2IRD2, HOOK1, STXBP5, JAZF1, NME4, ZNF404, MAGT1, NMRAL1, ST8SIA2, SLC5A6, CMAS, SLIRP, KIF1A, TMEM209, BBS9, CLIC4, IFT43, TCEA1, MPP7, PPP1R26, CAPN1,
LEPROT, ZNF12, ZNF587, KIF9, KHDRBS1, TRIM66, NOTCH2, RNF212B

Decreased expression (116):
- SH2D6 (SH2 domain containing 6)
- ASAH2 (N-acylsphingosine amidohydrolase 2)
- KCNJ15 (potassium inwardly rectifying channel subfamily J member 15)
- ZBTB16 (zinc finger and BTB domain containing 16)
- PTGDS (prostaglandin D2 synthase)
- MYH15 (myosin heavy chain 15)
- SPATA32 (spermatogenesis associated 32)
- PAG1 (phosphoprotein membrane anchor with glycosphingolipid microdomains 1)
- EBF4 (EBF transcription factor 4)
- ANKRD63 (ankyrin repeat domain 63)
- SLC6A12 (solute carrier family 6 member 12)
- GJA5 (gap junction protein alpha 5)
- HRH1 (histamine receptor H1)
- KIF12 (kinesin family member 12)
- VSTM2A (V-set and transmembrane domain containing 2A)
- TEF (TEF transcription factor, PAR bZIP family member)
- ZNF468 (zinc finger protein 468)
- CCDC85A (coiled-coil domain containing 85A)
- ARSA (arylsulfatase A)
- KREMEN2 (kringle containing transmembrane protein 2)
- PHYHIPL (phytanoyl-CoA 2-hydroxylase interacting protein like)
- LRRIQ4 (leucine rich repeats and IQ motif containing 4)
- MAP3K4 (mitogen-activated protein kinase kinase kinase 4)
- ELMOD1 (ELMO domain containing 1)
- MIA (MIA SH3 domain containing)
- CFAP47 (cilia and flagella associated protein 47)
- CXorf58 (chromosome X open reading frame 58)
- RNF227 (ring finger protein 227)
- CRYBA1 (crystallin beta A1)
- EPOP (elongin BC and polycomb repressive complex 2 associated protein)
- SIGLEC10 (sialic acid binding Ig like lectin 10)
- TTLL13 (tubulin tyrosine ligase like 13)
- GFY (golgi associated olfactory signaling regulator)
- TMOD4 (tropomodulin 4)
- PARVG (parvin gamma)
- CFAP157 (cilia and flagella associated protein 157)
- GTF2A1L (general transcription factor IIA subunit 1 like)
- C2CD4C (C2 calcium dependent domain containing 4C)
- TMEM200B (transmembrane protein 200B)
- TMEM139 (transmembrane protein 139)
- LOC124903233 (uncharacterized LOC124903233)
- GJC3 (gap junction protein gamma 3)
- SYNPO (synaptopodin)
- PNPLA5 (patatin like domain 5, triacylglycerol lipase)
- ALX4 (ALX homeobox 4)
- ZNF469 (zinc finger protein 469)
- CCDC175 (coiled-coil domain containing 175)
- BATF3 (basic leucine zipper ATF-like transcription factor 3)
- AAR2 (AAR2 splicing factor)
- GNG11 (G protein subunit gamma 11)
- FAM3C (FAM3 metabolism regulating signaling molecule C)
- PHLDB3 (pleckstrin homology like domain family B member 3)
- CFAP70 (cilia and flagella associated protein 70)
- OSBPL7 (oxysterol binding protein like 7)
- NINJ2 (ninjurin 2)
- IRF9 (interferon regulatory factor 9)
- IRAK2 (interleukin 1 receptor associated kinase 2)
- TPM3 (tropomyosin 3)
- HSPA9 (heat shock protein family A (Hsp70) member 9)
- SCAMP3 (secretory carrier membrane protein 3)
- XPO6 (exportin 6)
- MIER3 (MIER family member 3)
- PHF8 (PHD finger protein 8)
- ANGEL1 (angel homolog 1)
- CPSF7 (cleavage and polyadenylation specific factor 7)
- TMEFF2 (transmembrane protein with EGF like and two follistatin like domains 2)
- EFNA4 (ephrin A4)
- WNT5A (Wnt family member 5A)
- FGF22 (fibroblast growth factor 22)
- RABGGTA (Rab geranylgeranyltransferase subunit alpha)
- CRELD2 (CRELD disulfide isomerase 2)
- OSER1 (oxidative stress responsive serine rich 1)
- AEBP2 (AE binding protein 2)
- DPCD (deleted in primary ciliary dyskinesia homolog (mouse))
- VCPKMT (valosin containing protein lysine methyltransferase)
- AGRN (agrin)
- ARG1 (arginase 1)
- OR6A2 (olfactory receptor family 6 subfamily A member 2)
- BCKDK (branched chain keto acid dehydrogenase kinase)
- C11orf58 (chromosome 11 open reading frame 58)
- NFIB (nuclear factor I B)
- ADAMTS1 (ADAM metallopeptidase with thrombospondin type 1 motif 1)
- ARHGEF37 (Rho guanine nucleotide exchange factor 37)
- MELK (maternal embryonic leucine zipper kinase)
- TATDN3 (TatD DNase domain containing 3)
- KCNB2 (potassium voltage-gated channel subfamily B member 2)
- GABRG3 (gamma-aminobutyric acid type A receptor subunit gamma3)
- CELF1 (CUGBP Elav-like family member 1)
- GALNT10 (polypeptide N-acetylgalactosaminyltransferase 10)
- PCSK5 (proprotein convertase subtilisin/kexin type 5)
- PAQR4 (progestin and adipoQ receptor family member 4)
- EOLA2 (endothelium and lymphocyte associated ASCH domain 2)
- CEP128 (centrosomal protein 128)
- SRSF3 (serine and arginine rich splicing factor 3)
- NOL7 (nucleolar protein 7)
- TMEM114 (transmembrane protein 114)
- SPMIP4 (sperm microtubule inner protein 4)
- CACNA1F (calcium voltage-gated channel subunit alpha1 F)
- LTC4S (leukotriene C4 synthase)
- PPP2R5B (protein phosphatase 2 regulatory subunit B'beta)
- IQUB (IQ motif and ubiquitin domain containing)
- MESP2 (mesoderm posterior bHLH transcription factor 2)
- ACTA2 (actin alpha 2, smooth muscle)
- NAA60 (N-alpha-acetyltransferase 60, NatF catalytic subunit)
- TMEM220 (transmembrane protein 220)
- ACSS2 (acyl-CoA synthetase short chain family member 2)
- XRCC3 (X-ray repair cross complementing 3)
- STPG2 (sperm tail PG-rich repeat containing 2)
- FAT1 (FAT atypical cadherin 1)
- DNAJB1 (DnaJ heat shock protein family (Hsp40) member B1)
- PLEC (plectin)
- P2RY14 (purinergic receptor P2Y14)
- ETHE1 (ETHE1 persulfide dioxygenase)
- SLC18A2 (solute carrier family 18 member A2)
- GNMT (glycine N-methyltransferase)
- ALK (ALK receptor tyrosine kinase)
